ARPC2
Homo sapiens, Harmonizome dataset LINCS L1000 CMAP CRISPR Knockout Consensus Signatures

actin related protein 2/3 complex, subunit 2, 34kDa. This gene encodes one of seven subunits of the human Arp2/3 protein complex. The Arp2/3 protein complex has been implicated in the control of actin polymerization in cells and has been conserved through evolution. The exact role of the protein encoded by this gene, the p34 subunit, has yet to be determined. Two alternatively spliced variants have been characterized to date. Additional alternatively spliced variants have been described but their full length nature has not been determined. [provided by RefSeq, Jul 2008] (NCBI Entrez Gene Database, 10109)

Link: https://ncbi.nlm.nih.gov/gene/10109
Set type: gene perturbation
Association: gene-gene associations by differential expression of gene A following perturbation of gene B
Measurement: gene expression by L1000 assay

Increased expression (249):
RPS4Y1, DAPK1, FGFR3, PACSIN3, ARID4A, ALDH1A1, CACNA2D2, CASP10, HOPX, EIF1AY, AGR2, PRKCQ, TBX2, SERPINE2, SLC39A8, MDK, KDM5D, PTPRN2, TCF21, CDC20, FOLR1, SLC4A4, TPSAB1, PBX1, YTHDF1,
NDNF, ABCC4, NRGN, IKZF1, PCSK1N, ITM2A, TIMM17B, ID1, AKR1C3, MANSC1, TSPAN13, ATP8A1, CNPY3, GNA14, CD320, CD48, WT1, MOXD1, CLIC5, OGFOD3, L1TD1, SERPINB6, RNASE1, SUB1, DCXR,
GYPC, HLA-DPA1, PNKP, TOX, PXMP2, GALC, CCR2, APOBEC3G, TXNIP, C7, LY86, LAMP5, HPGD, CD300A, C2CD5, SFTPD, ITM2C, SCGB1A1, GCHFR, PCNA, TSPAN8, GSPT2, CCL5, GLB1L2, PGC,
SPAG16, EMX2, BMP2, ENO2, FZD5, LBH, MSLN, ALDH3A1, PLN, SNX5, ITGA4, MFHAS1, NPTX2, LYPD1, CENPX, SUV39H1, DPEP1, PQBP1, HEPH, DIRAS3, MZT2A, SIVA1, NKX2-1, TSPAN4, FBXO21,
FBLN5, PTGS2, DYRK4, PRUNE2, KANK2, SLC27A2, NDUFA3, ABCB1, MEA1, NANOG, TBCD, CLCA1, ACE2, EPHX1, CD2, FBN2, DZIP1, EPHB2, LMNB2, KLRB1, LIMCH1, SLC3A1, HMGB3, AMPD1, ALOX15B,
SLC37A4, NIPSNAP2, MGP, GINS1, PLCE1, CEACAM6, TCEAL2, FCGRT, SEL1L3, MYH11, SULT1A2, SLC15A2, TRAPPC4, MYRF, IFITM1, TCIM, ID4, SAMSN1, NELL1, GPS1, LDOC1, GZMH, LSM7, PRR5L, MYO5C,
NKG7, SF3B5, DCK, FABP1, POLR2I, MYBL1, NDUFB11, MCTP2, TXNDC9, NOL3, BARD1, GPC3, SMAD7, ITPR3, PIP5K1B, NECTIN3, CDC42EP3, PSMD2, MS4A6A, CCNF, TMEM106C, LSM2, ENTPD6, HNRNPA3, P2RY14,
CAMK1, GZMB, HERC5, EPCAM, SLC22A3, TSPAN14, UGT2B17, MAST4, TWIST1, GNG11, MEF2C, ARHGAP15, ANXA13, ADGRL2, COL4A6, WNT5B, FOXM1, GGTLC1, FLRT3, G3BP2, NUDCD3, CYBA, APOC1, CD8A, TMT1A,
SLC2A4RG, LGR5, SMAGP, IQGAP2, CSGALNACT1, MALL, PCSK1, DMBT1, CAND2, PPP1R13B, PLSCR4, KCNJ16, CDK2AP2, DCPH1, HLA-DMB, MAP2K2, TNFSF13, H2AX, ADISSP, PITPNC1, DLGAP5, PTPRD, SELENOW, CST3, GLDC,
NFKBIE, AURKB, PTGIS, NEDD9, CELP, DHCR24, DES, SFTPC, TNS3, MAD2L1, GTSE1, LPAR6, CSTPP1, SLC25A11, METRN, GPR171, SOSTDC1, ARHGAP6, BCL11B, CPVL, TCEAL1, P3H2, LPCAT1, LGR4

Decreased expression (250):
EGR1, TUBB2A, HSPA1A, ATF3, XIC, SCGB2A2, BTG1, SERPINB2, KRT23, INHBB, FABP4, TACSTD2, KRT14, CA2, CD36, G0S2, RTN2, BIK, DEFB1, CRABP2, GADD45A, MAP1LC3B, KRT5, RGCC, LYST,
AZGP1, PEG10, ADM, DUSP5, PLK2, LAMB3, IL1RN, CXCL8, KRT17, ADIPOQ, MCL1, PBX3, NEAT1, EFHD1, CXCL13, PRAME, DEPP1, S100A10, KRT15, DNAJA1, H2AC6, GRAMD2B, RND3, HMOX1, SERTAD2,
EMP1, MYO1B, LIMA1, MAFB, GABRP, RTN4, SERPING1, ASNS, S100A7, IRS2, SOX9, PLIN1, AHNAK, EIF2S3, ZIC1, STC2, INPP4B, NTRK2, CAV2, LTF, COQ8A, PMAIP1, SLC39A6, GBP2, TUFT1,
CST6, AMOTL2, NMD3, GATM, RUNX1, AHNAK2, CFD, CSTA, NAB1, CEBPB, ZW10, NR4A2, RELB, CTNNA1, F12, COL11A1, SPAG9, PIP5K1A, PLAU, NAMPT, PPP1R15A, H2BC5, S100A2, SERPINB5, SLC2A10,
TBC1D9, MXI1, TFAP2C, RHOB, ADAMTS5, COL15A1, SLC30A1, GLUL, VTCN1, FOSB, IKBKE, YBX3, BAG3, CRYAB, MAB21L1, CFB, DDX3X, MMP11, TNC, CITED2, S100A8, EGR3, RCAN1, ASPH, MSX1,
ATP6V1C1, MYOF, SIGLEC15, S100A9, IL6, CD44, SUPV3L1, PRSS21, ARG1, CD55, PMP22, PPP2CA, PI3, TRIM29, MT1X, SLC2A5, CEMIP, KLF6, TAGLN2, ARNT2, AKAP9, TRIB3, ACSL1, CRK, HSPA6,
TRPS1, MREG, FBXO28, CCNA2, TFRC, EIF5A, PALLD, PTBP3, TMEM45A, JUNB, ANGPTL2, GLA, RAD23B, SIRT3, CD40, HOXB2, CPD, KPNA4, MARCHF6, NDFIP1, PDP1, PEA15, IL1B, RMND5A, WASHC4,
ZKSCAN1, ANXA2P2, LCP1, DLX2, CTSG, DDIT3, HSPA4L, ASAP1, THBD, VNN1, MYH9, LEP, SERINC1, SPOCK1, MIR22HG, DNAJC7, ANKRD12, SPRR2B, DCLK1, SHC1, FNBP1, CHST15, ETS1, CHI3L2, PRKAG2,
ATAD2, SLC6A14, ZBTB10, SORD, PPA1, TMEM131L, TNFRSF10B, SELL, PIP, ATF7IP, IFI6, RNASE3, BACH1, GUSBP3, BAMBI, OSBPL2, LHFPL6, SORBS1, DMXL2, SCGB1D2, BCL6, KLF4, MMP8, ADAM12, FOSL1,
LOX, LOXL2, AZU1, HLA-DRA, PSEN1, KDM5B, LYPD3, ANXA1, SHOX2, HNRNPA0, GRN, KRT1, ZNF281, MAP4K4, TMEM158, EXPH5, IER2, STMN2, FAM13B, HLA-DQA1, RBM48, FADS3, H2BC21, DNAJB2, SNCAIP
